# VPS13C

Organism: Homo sapiens
Source: Harmonizome dataset LINCS L1000 CMAP CRISPR Knockout Consensus Signatures
Set type: gene perturbation
Association: gene-gene associations by differential expression of gene A following perturbation of gene B
Measurement: gene expression by L1000 assay

vacuolar protein sorting 13 homolog C (S. cerevisiae). This gene encodes a member of the vacuolar protein sorting-associated 13 gene family. Alternate splicing results in multiple transcript variants. [provided by RefSeq, Oct 2010] (NCBI Entrez Gene Database, 54832)

Increased expression (249):
MAP7, AQP3, CXADR, CA2, ZDHHC6, FABP4, ADM, GCH1, SLPI, MRPS16, C3, EIF2S3, ABLIM1, S100A7, GNAS, SPRR3, AKR1B10, BTG3, LGALS13, L1CAM, ACKR3, SFRP1, LIMCH1, PUF60, COL15A1,
HPGD, OLFML2A, ETS2, CLTB, LGALS3BP, TRIM16, MYO1B, ALDOA, PNN, CXCL14, ISG20, CLCA4, FOLR1, KRT7, PSCA, CHGB, ESRP1, EGR1, CREM, TCP1, SCD5, UGT2B28, VDAC2, RUVBL1, MRPS28,
KLF6, MALL, PSMA7, CHEK2, ACTG2, PRAME, MARCKS, BEX4, MRPL18, VLDLR, TFDP1, CASP2, TENT5A, KRT17, C21orf91, EIF3K, GRIA2, MTUS1, SGK1, CEACAM1, S100A2, KRT13, RALB, MDFIC, KLK10,
HEY1, PMAIP1, STC1, EIF5A, STMN2, TCIM, EDN3, FNDC3B, IKBKE, CGA, PSMD6, PEX2, SMARCA1, MEIS1, PAM, RHOH, MCM2, TNIP1, RFTN1, YIPF5, MAGEA3, TFRC, GLT8D2, TMEM45A, DNMT3A,
RGCC, LUM, SNX11, HSPB8, MGLL, MAL, CHP1, HOXB7, KRT23, FBLN5, GABRE, CYB5A, CYB5R2, PLAT, SRSF1, MYH11, PODXL, RSRC2, ADRA2A, PLPP2, PSMC4, CXCL12, CCT5, DDX21, PDZRN3,
HSD17B2, FDX1, SRSF5, ACTB, CD36, ENTPD3, NCK1, PLXNC1, TFG, CRABP2, GPI, CRABP1, KLK5, CEACAM5, OSTF1, TRIM29, GREM1, AK2, FGF9, F2RL1, CD83, RET, PIEZO2, EIF4EBP1, DNAJA1,
DTX4, PDCD6IP, PFKFB3, MCAM, MYBL2, GUSBP3, NFASC, ATF3, BTBD3, SERPINB5, CTSS, LAD1, ETS1, MFAP4, DUSP11, TM4SF1, CD200, STX7, NFKB1, RBMS1, PON3, TAGLN2, MRPL39, SELENOT, GPM6B,
CDKN1C, HNRNPAB, COL4A5, KHDRBS3, HSP90AA1, RRAD, PITX1, RSL1D1, RGS5, CRK, HSPA6, PPA1, DNM1L, PSMC3, HIGD2A, NAB1, SPINK5, TMOD3, HSBP1, RAB32, OPHN1, AHSA1, PLCB4, RBM5, SLC27A6,
GINS4, NOLC1, RBM39, FZD10, ACAA1, AURKB, PELI1, ITPRID2, SCNN1B, PHF10, HNRNPL, SOX17, HSP90AB1, ADH1B, RNFT1, SF3B1, ZFAND5, PGS1, RBBP4, PLAGL1, S100A8, LXN, MOCOS, CHRNA3, MBD2,
LYPD3, MPO, ELL2, EXOC5, MFAP5, POLR2I, PDZD2, CALML3, INHBB, ETFB, AGTR1, CGGBP1, RAMP3, COL4A6, KLF5, HSPH1, FARSA, PDGFD, MALT1, ME2, LINC00623, KLK7, CTSV, COPA

Decreased expression (248):
CYP1B1, NFATC3, SIRT3, CD9, TM9SF3, MXRA7, SCN3A, PENK, PDGFC, TPSAB1, ANPEP, DEGS1, VEGFA, SMURF2, OLFM4, NUDT4, CHI3L1, PTK2B, KCND3, PRKCB, KCTD12, AGR2, H1-0, G0S2, BCL2L1,
FGFR3, ZBTB18, PLBD1, LGALS3, SLC3A1, SPOCK1, SERPINF1, PCP4, GPSM2, JAG1, NMU, OAT, MDK, IGFBP1, SYNGR3, LTBP2, ZBTB20, XYLT1, MMP9, SOX9, MAGED1, PAGE4, FXYD2, CHKB, CIAO3,
ABHD2, TRIM8, ACAN, CTSD, KRAS, TMC5, ADAM9, ABAT, PDPK1, RAMP1, PID1, SPON2, SPAG16, ARL4A, CDC14B, FCGR2B, ENC1, COMP, REG3A, AKAP7, CST3, LCN2, RXRA, KIF5B, SLC37A4,
ALDH5A1, SMS, SYNE1, RAPSN, GALNT11, APMAP, NOTCH2NLA, ALOX5, RAB40B, SGMS1, G3BP2, TRIB2, NUCKS1, PLA2G7, HOXC10, UGCG, CTBS, GALNT1, MACROD1, DPYSL2, PLD3, CHRDL1, RASGRP1, VAV3, OSBPL8,
CHN2, COL6A2, CDK14, STK38, SCRG1, ALDH4A1, ARHGAP6, MRTFB, APOD, ANXA4, ABCC4, EIF1AX, KLK2, PIKFYVE, TMEM106B, GNA11, TCFL5, PHYH, GZMB, MAZ, SOAT1, KAT2B, CCL5, HTRA1, DDAH1,
UAP1, EMP3, PNMA1, STK39, RNF43, COG2, CPOX, GSAP, EIF1AY, ECI2, CLCN4, AMDHD2, PRKAR1A, C1orf54, NIPSNAP2, GNG10, HMGCS1, SLC7A8, SIDT2, PCSK1N, EPHB2, ATP13A3, NAP1L3, PRKCA, GALC,
ITGBL1, SLC36A1, NDRG3, RAB13, PPP3CA, PICALM, PLCB1, TUBB2A, OPLAH, ADIRF, PPP2R3C, IFT74, BGN, EMILIN1, PLCB3, SNX10, DIXDC1, ABCA3, EML3, MRPL12, CYP1A1, APOBEC3G, HBD, ASMTL, DPEP1,
NFAT5, CLCN7, CCPG1, TRAPPC3, SMAD6, RAD23B, TSEN2, PRUNE2, MARCHF8, FAM3C, METRN, REG1A, GCLC, MSMB, ZSCAN18, IL17RB, CTNND1, CYP4F3, LEF1, TCAF1, ZFP36L1, KLK3, NOTCH1, CHST12, CLDN3,
TJP2, S100A6, GLO1, SEPHS2, GARS1, MCM6, ACAT1, ASXL2, KLHDC10, ZNF423, AMACR, TTI1, TNNT1, XYLT2, LDLRAD4, MT1E, ITIH1, SPATA20, SRGN, SCAND1, COL2A1, B4GALT5, ARHGAP22, CYP51A1, ALAS2,
AQP9, KCNJ16, SIX2, NSMF, NOTCH2, SGPL1, GNPTAB, CCDC92, SMAD7, TMEM41B, ARID1A, RPS4Y1, CLGN, DLGAP4, LPGAT1, NOTCH3, CDK19, GZMA, PAK1, UROD, ABCA2, CKAP4, TSPAN7

Link: https://ncbi.nlm.nih.gov/gene/54832
